Organism: Homo sapiens
Source: Harmonizome dataset CM4AI KOLF21J CRISPRi Gene Perturbation Atlas
Set type: gene perturbation
Association: gene-gene perturbation associations by differential expression of gene A following perturbation of gene B
Measurement: gene expression by RNA-seq

Increased expression (200):
XPNPEP2, CRB1, PRSS41, PKP1, NCF1, RASSF10, NRAP, OR10A2, UCP3, SPINK6, SPINK1, UPK3A, DNAJC5G, SLC5A7, NPAP1, CTRC, SERPINA11, HEATR9, JUNB, PAX3, ADH1A, FABP2, TAS2R10, HMX1, ITIH6,
ITIH2, RXRG, CFAP54, GAD2, MS4A6A, DIO2, PCDHB7, TAS2R1, GYPB, GIMAP4, CA1, THRSP, LCN12, OR51L1, LGI1, GPR78, OR1R1, CFAP97D1, GPRASP3, NSG2, ZAR1, ADGRG7, GOLGA6L10, TMPRSS4, PAPOLB,
STPG3, CPHXL, ACKR5, CIROZ, ANKRD42-DT, DEFB109B, PRRT1B, CIMAP1B, SERTM2, ACP4, DOK2, CFC1, ABCA9, C1QL3, IL6, SCRT1, CYP3A7, MAGEB2, GGT6, SPDYE6, TBX20, PRR18, ATP2B3, GATA3, SDR16C5,
PNPLA1, HAL, PLEK2, FGFBP1, DDTL, MS4A13, COL19A1, MKRN3, TCAP, PHOSPHO1, ITGB7, ITGB2, HSF4, SIGLEC15, FCN3, NTSR2, MAEL, DLX3, AMER3, LST1, FITM1, FBXO39, IL17REL, COMP, RNASE12,
F11, SMIM23, KAZALD1, SULT2A1, NOX3, CRYBB2, AQP6, CDH19, FAM209B, BTNL2, PCDHGA7, BCO1, CTSS, NAT16, SYTL4, LRRC38, AQP4, TCN1, C22orf31, IL33, DRC7, GPR171, VMO1, AOC1, C5orf46,
GOLGA8H, NRGN, VPREB3, MZB1, GBX1, BPIFC, AKR7A3, RGS4, TMPRSS12, MYH7B, ST18, SLX1A, ALDH3A1, SLC6A20, ADAM20, ORM1, FAIM2, PROKR1, AKR1C1, ARHGEF25, FHL1, BICDL2, EGFL6, OR2A42, FOS,
CEP95, SPC24, ALDH1A3, RFTN2, HECTD4, DAPK1, CFAP53, RHOU, TANC1, OTUD6B, PDSS2, OR2F1, CDH10, AKR1D1, RNF146, LGALS8, POU3F2, COL15A1, DNAH8, SLC23A1, CHRNA9, ULBP3, GRK5, KCNB2, LAP3,
LOC112694756, GFRA3, SERINC5, ADA, CDS1, CHN1, TNFSF9, DPYSL3, DGCR6L, NUP98, CDA, DCHS2, PRH1-TAS2R14, DNMT3A, DCC, TYW5, ELOVL1, BARD1, PLSCR1, SKIL, NGDN, C9orf72, SNCAIP, TMED5, ATG2B

Decreased expression (95):
C4orf33 DRP2 RGPD1 ALX1 CD320 HIPK4 VWA5B1 COL11A2 GAD1 ANKRD33 MANSC4 NRROS CD19 TMC2 PTGER3 CD226 LONRF2 NPB LHX6 B3GNT9 SPX TMEM74B C1QL2 OLFML1 SLC25A34
PLPP4 CTXN2 SPATA9 CDK20 MATCAP2 YPEL4 SLC2A7 TUBA3D FAM163A TMPRSS6 ENPP6 C6orf163 CDC20B ABCG8 GCNT7 JAG2 SLC49A3 NPDC1 EDRF1 EIF5B IBTK C21orf58 PINLYP OGDH ZNF784
RASSF3 TMEM129 FAM193A TINCR IL23A ZSCAN1 NDUFV2 SBK2 CDH12 FBP1 METTL18 SLC5A4 CCL28 INAFM1 OTOG SLC6A8 FUT9 RHOXF1 HILPDA EEF1G EYA1 COL28A1 GPR34 KCNA3 BRME1
TRAM1L1 TCP11L2 ERICH6 MCM9 TACSTD2 SAXO4 COL4A5 ZFP28 PHF10 SYT15B MBLAC1 PP2D1 MTMR4 SRGAP3 UAP1L1 SIX5 NEDD8 COIL SREK1IP1 PEX10

Set: KDM5D
lysine (K)-specific demethylase 5D. This gene encodes a protein containing zinc finger domains. A short peptide derived from this protein is a minor histocompatibility antigen which can lead to graft rejection of male donor cells in a female recipient. Alternative splicing results in multiple transcript variants. [provided by RefSeq, Apr 2009] (NCBI Entrez Gene Database, 8284)
